Bisphenol A-610 mg/kg in Corn Oil-Rat-Spleen-3d
Rattus norvegicus, Enrichr library DrugMatrix

Set type: genes differentially expressed in rat or human cells and tissues after a compound
Resource: https://ntp.niehs.nih.gov/drugmatrix/

Up-regulated or higher (276):
Rab24 Prex1 Runx1 Rpl6 Dalrd3 Snrpel1 Acyp1 Gstt3 Rfc1 Ube2j2 Ncoa1 Il16 Rps11 Pgk1 Arhgef3 Lcp2 Ppp2cb Cd37 Rpsa Sirt7 Ranbp9 Arhgap27 Etnk1 Lamtor2 Gpnmb
Psme2 Atp2b1 Nlgn2 Tagln Lck Nop53 Zfp110 Ip6k1 Pecr Slc40a1 Cebpd Sh3bgrl3 Hmga2 LOC120101643 Hmgn3 Vegfa Slpi Stard7 Inpp5b Cotl1 Glul Adora3 Vim Ss18 Rassf5
Clta Tagln2 Jchain Adss2 Ndufb8 C17h6orf62-ps1 Srsf11 Popdc2 Cic Mfge8 Pts Septin9 Eif3h Plaat3 Ptpn18 Ctrl Gp2 Lyz2 Mxd4 Dstn Ostf1 Cnp Ankrd10 Brd2 Ccnt2
Herpud1 Gmfg Cfl1 Jak3 Morc3 Tcf4 Secisbp2l Prr13 Eef1b2 Txn1 Rps3a Sdcbp Pon2 Rpl32 Chd3 Ppp3r1 Rps7-ps20 Sypl1 Rbm39 Ccl6 Enc1 Rbis Rps6 Lrg1 Med24
Dync1i2 Coro7 Trim5 Tcf7 Rbbp7 Banf1 Srrm2 Cpa1 Akt1 Psme1 Sptbn1 Wipf1 Puf60 Mmp2 Eef1g Rnasek Arf4 Fnbp4 Tacr1 LOC366772 Ctsh Cpb1 Pkn1 Cdk11bl1 Uhrf2
C1qbp Rilpl2 Rnaset2 Txnip Tsc22d4 Abcc1 Lcp1 Rnf130 Zfp36l2 Vmp1 Notch1 Arl8b Ptprc Fmnl1 Ifngr1 Rnps1 Clec4a3 Bzw2 Mycbp2 Cxxc5 Uqcrh Cdh1 Cdk19 Strn4 Zfp219
Vsir Ptp4a3 Rps17 Pcbp1 Wdr83os Acp5 Rpl21 Smg1 Clps Adgre5 Hnrnpm Rnasel Glod5 Gngt2 Pabir1 Stk10 Rps5 Cp Acta2 Rasa3 Myo9b Atp5f1a Osbpl9 Rab3ip Cnot2
Tln1 Il18 LOC685548 Bcap31 Snn Irf2bpl Nek9 Smap2 Impact Fermt3 Pla2g1b Ptcd3 RT1-DMb Sycn Cdv3l1 Ddx6 Tardbp Ptpn6 LOC100910973 Rpl29 Gsr RGD1561181 Snx5 Notch2 Glb1
Cblb Msl2 Cd74 Amy2-ps2 Mau2 Ap2m1 Btf3 Ece1 Arfgef1 Pik3cd Mgp Ltbp4 Chmp5 Tpm4 Mrfap1 Arhgap45 Snrnp200 Zfp36l1 Npy Map2k1 RT1-Da Fgl2 Shisa5 Myh9 Stk38
Cd53 Vdac3 Cib1 Rbm25 Unc93b1 Tgoln2 LOC641523 Rab5if Cr1l Zcchc7 Il2rg Copa Rere Pfdn5 Cd5 Arhgdib Mast3 Snw1 Atp13a1 Fth1 Tsc22d3 Dnaja2 Fcmr Rps20 Arpc1b
Klf4 Arhgef18 Prpf38b Nme2 Cela1 ELA2 Dyrk2 Eif5b-ps1 Rpl10 Npc2 Stat3 LOC498277 Ubl3 Wbp1l Akap17a Ptpn11 Snx2 Prkd2 Chchd3 Hnrnpk Lsp1 Prph Fmnl3 Zfp36 Ctsz
Vrk3

Down-regulated or lower (324):
Abcb10, Abcb6, Actl6a, Aif1, Alad, Alas2, Alox15, Anapc11, Ankmy2, Anp32e, Apeh, Apoe, Arf5, Arhgap11a, Arl4a, Arrdc1, Asic3, Asns, Atad2, Atg101, Atosb, Atp5mc2, Atp5mc3, Atp5pb, Atp6v1c1,
Babam2, Bcas2, Bcl2l13, Bnip3l, Bola3, C18h18orf32, C1qa, C1qc, Ca2, Calm2, Calm3, Canx, Cav1, Cbx5, Ccna2, Cd36, Cd40, Cd63, Cdc42, Cdc45, Cdca8, Cdk1, Cdkn2c, Cdr2, Cenatac,
Cenpt, Chd4, Ciapin1, Ckap5, Cks2, Clns1a, Cmpk1, Cmpk2, Cops9, Coq3, Cox14, Cpeb4, Creg1, Csrp1, Ctbp1, Ctss, Cxcl12, Cyb5a, Cycs, Dapk1, Dctpp1, Degs1, Dek, Dhrs1, Dhrs11,
Dlgap5, Dnajc9, Dohh, Dusp7, Dut, Eef1e1, Eif2b4, Eif2s1, Eif2s2, Eln, Emb, Fam111a, Fam117a, Fam174a, Fancd2, Fbxo7, Fcf1, Fcgrt, Fcna, Fech, Flna, Fn3k, Gadd45a, Gata1, Gclm,
Ghdc, Gins1, Gpcpd1, Gpx3, Gripap1, Gsta2, Gypc, H1f0, Haus4, Hbs1l, Hck, Hdac1, Hemgn, Hipk1, Hk1, Hmbs, Hmgb2, Hprt1, Hspa8, Idh3g, Ifit1, Ifrd2, Incenp, Isca1, Itm2c,
Kansl2, Kat2b, Katnbl1, Kcnn4, Kel, Khk, Kifc1, Pnp, Kmt5a, Kmt5c, Lage3, Lamp1, Lamtor1, Larp4b, Ldha, Lgals3bp, Lig1, LOC100912041, LOC120102456, Lyar, Marcksl1, Mcm4, Mdc1, Mepce, Micos10,
Minpp1, Mki67, Mkrn1, Mmp14, Mob2, Mpp1, Mpst, Mrpl14, Mrpl17, Mrpl28, Mrps5, Mrps7, Mthfd2, Mxd3, Mybl2, Nap1l4, Ncapd2, Ncaph2, Ndufa5, Ndufb11, Ndufs7, Nedd4l, Nedd8, Nfe2, Nipsnap1,
Nptxr, Nudt16l1, Nudt21, Nup35, Nup93, Nxt1, Orm1, P4hb, Papss1, Paxx, Pck2, Pcna, Pgap6, Pgls, Phb2, Phospho1, Pkd2, Plac8, Pola2, Pole4, Polr2g, Pop7, Ppp1cc, Ppp1r9b, Prc1,
Prdx1, Prdx2, Prdx4, Prf1, Prkag1, Prps1, Psma6, Psmb10, Psmb7, Psmc1, Psmc2, Psmc5, Psmd11, Psmd5, Psmd6, Psme4, Psmg1, Ptpa, Ptpro, Pttg1ip, Racgap1, Rack1, Ran, Rb1, Rec114,
Rexo2, Rfc3, Rfwd3, RGD1563521, RGD1564906, Rhog, Rmnd5a, Rnf10, Rnf19a, Rpl12, Rpl23, Rpl39, Rps10, Rps19, Rraga, Rrm1, Rsad2, Rtl8a, S100a4, S100a9, Sars1, Sdhb, Sec22b, Selenop, Serpini2,
Sf3b2, Sft2d1, Shmt2, Skap2, Slc16a1, Slc3a2, Slc48a1, Slc7a7, Smad5, Smox, Snrnp27, Snx3, Sod1, Sparc, Spc24, Spc25, Srd5a3, Srp68, Ssna1, Ssr2, Stip1, Stmn1, Stmp1, Stradb, Sub1,
Supt16h, Tcf19, Tcp1, Tfrc, Timm23, Tln2, Tmcc2, Tmem134, Tmem14c, Tmem256, Tnf, Top1, Tpd52l2, Tpm2, Tpt1, Trak2, Trappc13, Trim28, Trir, Tspan3, Tspan8, Tuba1b, Tubb4b, Tubb5, Tyms,
Tyrobp, Ube2b, Ube2l6, Ubl4a, Ubqln1, Ubqln4, Ucp2, Unc119, Uqcc2, Urah, Urod, Vdac2, Vps29, Vps51, Wbp2, Wdr45, Xpo7, Ybx3, Yipf5, Ypel3, Ypel4, Ywhah, Zfand6, Zmat2
